Organism: Homo sapiens
Source: Enrichr library LINCS L1000 Chem Pert
Set type: genes differentially expressed after treatment with a drug or compound
Resource: https://clue.io/

Up-regulated or higher (175):
ABCA1 ACAA2 ACOT9 AGL AHCYL2 AKAP9 ALDH3A1 ALDOB ALMS1 ALPG ANKMY1 ANKRA2 ANKRD12 AOX1 AP1S1 AP3D1 APBB2 APEH APMAP APOA1 APOE ARHGAP33 ARID1A ARNT ASB4
ATP2B1 ATP6V0E1 AURKA BCL6 BEST2 BNC2 BRCA2 C1QA C1QB CA4 CACNA1D CAPG CCDC177 CCNA1 CCND2 CD44 CD58 CD80 CD81 CD8B CDC14B CDK1 CDK13 CDKN2A CFH
CMPK1 COPS7B COPS8 COPZ2 CPOX CRH CRISPLD2 CYP2R1 DCTD DDX27 DGAT1 DHRS12 DKK3 DNAH6 DPF2 DR1 DST EDA EIF3A ELK1 EN1 ENDOU ENPP1 EP300 EPHA3
EPS8L1 ERG28 FAM182B FAS FBXO24 FERMT2 FKBP3 GALNT3 GHR GNA15 GOLGA1 GP6 GRK5 GSC2 HAB1 HDAC6 HLA-DRA HMGXB4 HNRNPL HSPH1 HTR5A IFT122 IGHM IL16 IMPG1
INO80B ITGA2 ITGA8 ITGB4 ITGBL1 KCNA3 KCNF1 KCNH6 KDM6A LAMA3 LAMB4 LAP3 LARP1 LOC440434 LTBP4 MELK MRM1 MTF2 NABP2 NFIB NFKB2 NOTCH1 NPAS1 NPHP4 NPM1
NPY NR0B1 NRSN2 NRTN OSBPL7 PGM5 PLPBP POGLUT2 PPP1R3D PPT1 PRDM13 PRDX3 PRDX6 PRKCQ PRKD3 PROS1 PTMA RAB3GAP2 RASA1 REEP4 RETREG2 SEPTIN6 SLC26A1 SLC2A6 STK39
STUM SYNRG TAF4 TAF5 TAF9B TBC1D1 TCP10L3 TCP11L1 TGOLN2 TLR5 TMEM230 TMEM97 TRIM2 VAMP2 WASHC3 WNT7A WSB2 XK ZNF586 ZNF813 ZNF816 ZNF821 ZNF83 ZNF862 ZNF91

Down-regulated or lower (217):
AP3D1, CHRNG, POP4, CBLB, GJA5, CSPG5, CLEC4M, PPWD1, PPP2R5D, CADM4, GLOD4, HROB, DEGS1, HSF1, RFX5, QTGAL, BCLAF1, DDX11, KIFBP, BLK, ADCY2, ELK4, SLC25A46, CYP2A7P1, CLXN,
CHRNA4, EPHA3, CTAG2, ZNF10, AP1M2, DOCK6, CD47, COL11A1, ATP6V0C, STAT5B, ZNF395, PIGB, CAD, CDKN1A, DENR, TP53BP1, CD7, ACVR1, ARID5B, COX7C, FAM13A, VPS72, RBM12B, ADGRE3, CD28,
CYFIP2, NIPSNAP1, FOXI1, ASAH1, ELF4, NOSIP, EYA2, GHITM, HSD17B11, RFNG, ATMIN, TMCO1, GAA, PVRIG, RPN1, PRDX6, PLK1, NUSAP1, FUBP1, EIF4A1, HFE, CHD3, ATRX, ANKRD1, HHLA1,
BOP1, GET1, COA1, EPRS1, CMKLR1, HHEX, CRYZ, FDFT1, DSP, EHMT1, CCL18, COL10A1, GALE, TCERG1, SHB, DICER1, BUB1B, CTTN, NTRK2, PRB1, ANAPC5, AMIGO2, HBB, GDI2, CD52,
ABCF2, ALPK1, ADD3, CLDN7, CTRL, DDX3X, MAPKAPK2, TANC2, EFHD1, CASP3, H4C4, GAPDH, KDELR2, DST, CRIPT, BMP1, COL8A1, BCR, TSPAN3, PSMC6, LYSET, NUS1P3, ATP6V0E1, SH3BP5, JPT2,
CPSF7, CISD1, CAPZB, CAMK2G, FOXF1, EPHB1, RITA1, CENPE, NUP133, ACTN4, ALX3, CRHR2, CCZ1, ABCB6, GMIP, DCAF8, ADM, OXCT1, RECK, GOLPH3, PTPN1, KNL1, CROCC, CPS1, CYP1A1,
CPA2, DNAJC4, BLOC1S1, DCHS1, SIRT5, ADGRE5, HCN2, RAC2, DNAH17, CHD7, MYL9, CCL5, AASDHPPT, ALMS1, ACTR2, KDSR, DMAC2L, TOP2A, PSMC4, CD6, CCDC186, OXA1L, FMO2, GGA1, PTGS1,
AIMP2, DRAM1, DOK4, DCK, ITGB3BP, HLA-DMA, FN1, DAXX, MTDH, C6orf62, CDC42EP2, IL1A, EAF2, MNAT1, BLCAP, DHRS2, BICD2, BRD4, CTSS, KNG1, LYRM1, BTN1A1, PTGES, DNAH9, APBB2,
ARF1, TMED10, CBX3, DNAJC12, ARL3, FTSJ1, ATG4A, PTGER4, CTNND1, ANXA11, CCKAR, GNL3L, ATP2A3, NALF2, EIF3M, FKBP1A, CNOT6

Gene set: CPC005 HA1E 24H-trichostatin a-10.0
